Organism: Homo sapiens
Source: Enrichr library L1000 Kinase and GPCR Perturbations
Set type: genes differentially expressed after knockdown, knockout, mutation or overexpression of the named gene
Resource: https://clue.io/

Up-regulated or higher (300):
AATF, ACADSB, ACSM1, ACTR3B, ACYP2, ADAM23, ADARB2, ADCK2, ADGRE3, ADNP2, AFG2B, ALDOB, ALPI, ALPL, ANGEL1, ANGPT4, ARC, ARF5, ARHGEF12, ARL15, ATP13A1, ATP2A1, ATP5F1D, ATRN, BCOR,
BET1L, BMP10, BMP6, BTNL8, BZW2, C11orf71, C9orf40, CACNA1G, CACNA1S, CALD1, CCDC22, CCNA1, CCNT2, CD80, CDHR5, CDK5RAP2, CDO1, CDX4, CEACAM4, CHIA, CHMP1A, CIITA, CLPP, COLEC11, COMMD8,
CORO1B, COX17, COX7A2L, COXFA4, CPA2, CPM, CREBZF, CRYBA2, CRYBB2P1, CSRP3, CTNNA1, CUL3, CXCR2, CYB5B, CYP2C18, CYP2R1, DDX24, DEAF1, DEFB126, DGCR5, DIAPH3, DIO3, DLG5, DMRT1, DPF2,
DRC9, DYRK1A, ENOX1, EP300, ERG28, ERH, ERN2, ERP44, EXO5, FAM120C, FAM184A, FCHSD2, FFAR2, FGF22, FGF6, FH, FOXG1, FOXJ2, GAB2, GABARAPL2, GAPDH, GART, GHRHR, GJA3, GLE1,
GLUL, GNRH1, GPR27, GPR88, GREB1, GSTM5, GUCA2A, H3C10, H4C8, HECTD4, HEPH, HLA-DMA, HLA-F, HOOK1, HSPA1A, HSPA1L, IFI30, IFNA6, IFNW1, IGKV1-5, IKBKB, IL10, IL15RA, IL1R2, INHA,
INHBA, ITGA2B, ITIH3, JUN, KATNA1, KCNJ4, KCNK13, KCTD9, KDM3A, KHDC1L, KHDC4, KIAA0087, KIF4A, KLF12, KLF6, KLKB1, KPNA1, KREMEN2, KRT12, LAMA3, LCMT2, LCN1, LCOR, LCP1, LDAH,
LDHC, LDLR, LETM1, LHCGR, LIFR, LOC100130331, LOC100131532, LOC100507619, LOC220077, LOC441204, LRRN2, LSM12, MAGEC2, MAP2K6, MAPKBP1, MCF2, MDM2, MEOX2, MLLT10, MRPS15, MSH3, MT4, MUM1, MVB12B, MYOD1,
NABP1, NBR1, NCF2, NCOA2, NCR1, NDUFAF4, NFKB2, NFKBIE, NKAIN1, NOVA2, NPFF, NPIPB3, NR5A1, NRDE2, NRG2, NUBP1, NUP85, OR10H2, ORC4, PACS1, PCDHA10, PCDHB8, PECR, PELI2, PFN1,
PHLPP1, PIGO, PIK3CG, PITPNM3, PKD1, PLA2G15, PMCH, PNRC1, POLD4, POLH, POLI, POU2F1, PPIA, PPP1R3A, PPP2R5D, PRDM1, PRKCQ, PRMT7, PSG4, PSMD4, PTPRS, QSER1, RACK1, RAD51, RAPGEFL1,
RASIP1, RAX, RBP3, RELA, RHBDL1, RHEB, RNF122, RORC, RPAP1, RPS2P45, RPUSD2, RREB1, SAMD14, SCAMP1, SDF2, SEPTIN7, SERF2, SGSM3, SHANK1, SIRT6, SKA1, SLC19A1, SLC2A10, SLC5A5, SLC9A8,
SMARCA4, SNX1, SOX21, SPACA1, SPAG16, STAM, STIMATE, SURF1, SV2C, SYNJ1, SYNPO2L, TAF12, TAF4, TAF7L, TBCA, TCF25, TCP1, TEKT2, TF, THADA, THBS4, TKFC, TM2D1, TMBIM6, TMEM143,
TMEM212, TMEM238L, TNNT2, TOMM70, TP53TG5, TRAF3IP2, TRDN, TRIP13, TRRAP, TYW1, UBE2M, UBL5, UBR5, UGT2A3, WFDC8, WIPF2, WNT2B, YIPF1, YIPF4, YLPM1, YWHAH-AS1, ZFP30, ZMAT5, ZNF226, ZNF492

Down-regulated or lower (300):
EPHB4, LGALS13, TRPM1, CRTC1, MYCL, BFSP2, P2RX2, LRP2BP, HTR7P1, TRIM17, A1CF, PDPN, KCNH1, ELAVL3, LRP12, SLC14A2, TEX28, KRT84, SMAD6, N4BP3, CLCN4, THSD7A, RPS6, COLEC10, FIRRM,
CDH15, ZNF614, DNAJC11, FN1, PSMD9, MAP6D1, ZNF334, RASAL2, KCNA6, PARG, IGHG1, HCG26, AGAP2, REM1, KCNE1, MTOR, NRF1, ESRRG, LRP10, RPS4X, GPR135, POFUT2, PDZD2, CDH18, ASAP3,
PARK7, CTPS2, MKRN7P, GNAT1, ADRA1A, RHO, HRH2, ZDHHC8BP, ACAA1, TRAF2, ZNF692, EXTL1, EEF1AKMT2, CUL9, LLGL1, PDGFB, RAMP2, ZNF358, HPSE2, C11orf21, MAP3K10, ASIC4, SMG6, TTLL3, EEA1,
INVS, TSSK1B, OR10C1, POU6F2, RDH16, MSR1, RGS6, KCNQ4, CDK5R1, PPP4R2, COBLL1, NOS1, IAPP, KCNH4, PCDHGA9, MTMR8, DRD3, MIA3, IGLV6-57, ZNF606, GLRA1, BRINP3, POU6F1, RPL30, RASSF7,
GRB10, B3GALT1, CRX, FLJ11710, SEMA3E, USP24, FOXA2, PPIEL, KRT33B, CCNB1, ZNF778, DST, HTR1A, NPVF, ALKBH1, PPAN, KLHDC2, BAIAP2, MED13, GABRA6, RABEP2, CNTLN, LOC79999, GOLGA8G, UPB1,
ZNF33B, DBR1, NLK, TEX41, VEZF1, MMP20, PAOX, SLC35B1, LARGE1, UGGT2, CAVIN2, EVX1, NOX5, NAGLU, MEAK7, ESRRA, RPS12, MTMR2, PIERCE1, CRYBA1, TECR, SEPTIN2, ZNF764, CD38, SYF2,
LOC730227, MTG1, HDHD3, GRM1, ABI2, THOC5, PKD2, CFAP70, ACAD10, AK1, SEMA7A, TRMU, TFDP3, TBX21, IVL, RXFP3, RNF34, CHRNA3, FOXN1, CRYGA, SOX3, SLC20A2, TRIM48, PARVA, BEND5,
RCOR3, LMTK2, TMEM185B, SLC5A2, GDF2, LRAT, RBPJL, WASF2, ITGB1, GEM, PDE6G, FCN2, TBC1D10B, NGF, HIP1R, ZSWIM8, CTNNA3, GCGR, SLC66A1, CYREN, SLC7A8, NOS2, POLR1C, REG1CP, GSTT4,
DNASE1L2, CUL5, GP9, DNAJC8, NR5A2, HIF3A, ZNF208, CDC7, NR6A1, INS, SLC8A1, PLA2R1, PGGHG, KRT75, DLX6, CRYGC, DOP1A, MGAT4A, RUNX2, PHAF1, TMEM59L, ATP2C1, IL18, TSPY1, AVP,
ABCC9, CALML4, CST8, CASR, CNGA1, UBR2, EIF5, N4BP2L1, CCSER2, HTR1F, DPYS, NUDT7, SYNGR4, MYC, LENEP, MRPS2, LOC399904, ARHGAP6, NUDCD3, SYK, TPT1, CLDN18, EPB41L1, PRDX3, LOC100505650,
SEL1L, SCN2B, ZRSR2, RRM1, CAPN5, EHMT2, ZWINT, TBC1D22A, AVPR2, CTAGE11P, STARD7, KMT5B, KCNA2, APOE, TRBC2, TOM1, CEP162, CRYBB3, ADAM30, GNAS, TNFRSF13B, PCDHB1, TRIM62, SEMA6D, SSRP1,
SCLY, RALYL, PRSS1, DOCK5, FOXP3, ZNF430, LINC01565, SMPD1, SYNE3, EEF1G, CAND2, REXO4, ABI3BP, ADAM10, ATP9B, LIM2, CYP4F8, CNKSR1, WDR73, BRAF, TLR4, ESRRB, BRF1, MUSK, APOBEC3G

Gene set: BDKRB2 knockdown 96h HA1E
